# Cell-essential genes in K-562

Organism: Homo sapiens
Source: BioGRID ORCS
Library: Mini-human (CRISPRn, knockout, AsCpf1)
Format: Pool, negative selection
Genes scored: 11632
Analysis: BAGEL
Hit criterion: Score.1 (Bayes Factor) > 0.0
Study: Liu J (2019), PMID 31316073

Genes with a Scaled Bayesian Factor (BF) greater than 0 were identified as fitness genes (hits) for this cell line in this CRISPR screen. A cutoff threshold for gene hit identification was set to a false discovery rate (FDR) of 0.01. An AsCpf1-based human multiplexed library was used with the optimized AsCpf1-3xMYC variant.

Hits (1594):
RPL7A, ALYREF, THAP7, ILF2, CTC1, TAF10, SF3B4, UTP3, WDR55, HMGCS1, ZNF830, WDR48, CUL2, PCF11, POLR1E, EIF4A1, SETDB1, MED15, CDIPT, XPO5, SDE2, SON, NOP10, CCDC116, RPTOR,
TSFM, MED31, RAD51, CDC23, ALG11, DDX6, GNL2, MRE11, PNPT1, MRPS2, CDC7, CENPW, MRPS11, MAT2A, REXO2, SRPRB, ANAPC15, POLR1F, CMIP, SMC3, EIF4E, IARS2, TARS2, ESPL1, RBM22,
BCAS2, SLC7A5, NIPBL, FCF1, PSMB6, PDRG1, SLC7A4, PSMD8, EEF1A1, AATF, LYRM4, PPCDC, BORA, YEATS4, CUL3, BUD13, SRSF11, NAA20, TSR2, DDX39B, NFS1, FKBPL, UTP14A, GAB2, RMP24,
TRMT10C, BRIX1, CAD, PNISR, SUMO2, AIRIM, WDR5, ATP6V1C1, RPL31, LAMC3, SUPT16H, POLD3, SEC61A1, GTF2H3, NAA30, HAUS4, XRCC2, NDUFB10, MIS18BP1, WNK1, CBFA2T3, COX18, CHTF18, LIPT2, CUL1,
GPN2, ATP6AP1, DNAAF2, PRORP, MRPS35, NSMCE2, SLC16A1, FAM78A, TMED2, PPP1R8, CDK12, EMC7, SNRPB, SCD, EIF2B4, RAD1, MRPS23, MRPL17, RNF113A, BECN1, FBL, OXA1L, CCNC, WDR7, MYB,
LAGE3, DUT, SCO1, RPL5, SLC25A26, HAUS2, HCCS, VMA22, EIF5, MED9, MRPS7, MRPL3, POLE, BCS1L, NCAPD2, QRSL1, EIF3E, YAE1, INTS2, CARS1, SMCHD1, HSD17B12, PGS1, TRAPPC4, PPM1F,
LSM3, PIK3C3, DCLRE1B, KTI12, TUBE1, RPA3, USP8, SLC25A35, RNPC3, PPP1CB, UBA2, ACTR6, MRPL15, SMARCB1, ELP4, RPUSD3, CEP44, PPIH, NCAPH, LIG3, UBE3D, CCND3, PARS2, CARS2, ZNF335,
COQ6, SRSF10, ZFAND4, MRPS30, MTCH2, MED20, POLG, CYP4F12, VPS51, PSMD2, MTHFD1, RPIA, GATA1, UBR4, COPE, SOS1, EFR3A, NEDD1, COX7B, CHMP5, PCBP2, DNM1L, OIP5, THG1L, SNRPA,
WDR59, RFC3, ABL1, CTU2, NUP54, NSL1, GINS1, SEPTIN5, EIF1AX, TRIM37, GTF3C6, AAMP, RBM25, PISD, WDR1, CRKL, WRAP73, TUBA1B, SBDS, CDS2, TOP3A, GTF3C4, COQ2, WBP11, IPO11,
HEXIM1, ZC3H18, TXN2, GFER, TGS1, RPL34, SLC25A3, CENPN, NOP58, PCDH7, POLR3B, PSMD6, VEZT, USP10, UBA3, ELP2, TEF, MRPL9, KLHL22, UBR5, WDR82, PRDM10, VMA21, NGRN, BANP,
COPS2, MRPL44, GPN1, STX18, TEX10, LRPPRC, DARS1, PTPRB, GCLC, GTF2E2, MCAT, SNRPC, POT1, SFPQ, NAE1, ERAL1, MIMS1, SEPHS1, MED1, ELOF1, BRD4, CLIP3, DARS2, GLE1, UQCRC2,
HEATR3, TOP3B, SFSWAP, DNAJC19, KMT2A, SP3, TRAPPC11, HSF2, RNF40, MED6, NUP188, RPS27A, GEMIN4, DNAJC17, RAC1, MIS12, STIL, MED28, MRPL19, STAT5B, DDX54, MRPS18C, DHDDS, ACO2, TUBGCP4,
CTCF, DCTN4, PSMD7, WDR76, RPL10, IDI1, CORO1C, PLEKHM1, MRPL48, RRM2, NCAPG, RNF8, DUSP10, DDX3X, GABPB1, NOP53, MED29, FAM133B, WDSUB1, YY1, CENPE, IAH1, LSM5, ZNF207, TMX2,
PKM, TBC1D31, MAU2, ZCRB1, DDX1, VMA12, CMTR2, MBTPS2, TMED10, MRPL23, CTNNBL1, MRPS28, URB1, HSCB, LETM1, SUCLG1, DDX24, RPS14, DHX36, NUMBL, XYLT2, INCENP, COX6C, PFDN5, BPTF,
GTPBP10, GEMIN6, PELO, TFB2M, MED10, POLD2, ELP6, PPP1R15B, SPCS3, ENO1, RPRD1B, RIF1, GIGYF2, PSKH1, PIK3R4, DCTN6, SLTM, PES1, RBBP5, SYNJ2, HIRA, MTOR, SSRP1, ANKRD49, ACTR1A,
TBPL1, TPI1, ATP6V1G1, RTTN, GTF2A1, AKAP6, WDR72, SSBP1, CFAP299, DYNLL1, LDB1, SCAF1, FLAD1, SNAPC3, PTCD3, DPH6, ISCA2, GALNTL6, EIF4ENIF1, HADH, NAA25, PLK4, NOP14, TBP, WTAP,
RPL13A, CNOT4, FOXJ3, AP2S1, DPH3, ZZZ3, UBE2S, PET117, CCDC62, DCPS, JUP, RAD9A, PARP8, RBBP8, MCRS1, WAC, DYNLRB1, IPO7, STC1, AP2A1, SLC7A6OS, ADAT2, PIEZO1, YPEL1, RTL10,
MRPL11, DIPK1A, GTF2F1, PNPO, KRT10-AS1, LTV1, LSM4, HDAC8, SPECC1, XRN2, TYMS, NAA15, STAG2, RPL37, PTGR1, PNRC2, PRR14L, BRI3BP, PCBP1, SETD1A, PTEN, CORO1A, LSM1, BOP1, MOCS3,
HMGN5, CNIH3, HEMK2, MRPS16, TINF2, UTP6, ANXA7, TLR3, RBM18, ATF4, NDUFS5, PPP1R35, MRPL13, MRPS15, FLVCR1, CEP43, THPO, ECI2, LIMS1, CBX3, PCDHGB4, NHLRC2, KANSL1, SMC5, CDC6,
RPL7, SETD2, UNC13D, USE1, SCAF8, MZT1, TAF2, DAP3, TBCB, CDCA8, TRAPPC8, ITGB3, GSS, SLC25A33, MRPS18B, TUBB1, WDR18, CCDC97, NDUFA6, PDCD2, GET3, MRRF, MAP2K6, DIAPH3, CSNK1A1,
TMEM62, OXSM, ACTR8, CD34, NARS2, ABHD11, ZFP64, ERCC6, ZNHIT2, CHTF8, KIN, PTPRA, BPHL, MED13L, DUSP12, NDUFAB1, NSD1, EIF3L, MED21, SCAP, OSBP, SP1, AP3M1, CENPH, ZNF687,
ARL10, CHSY3, INTS10, AASDHPPT, SYNDIG1, NDUFS8, ELAVL1, SLC30A7, HUS1, TRMT6, ABHD15, TRMT61B, HLA-DQB1, ATL2, BROX, C18orf63, ZNF366, CSRP2, PTPN1, VPS35, FBXO5, SASS6, TRMT2A, SLC19A2, MTHFD2,
NDUFV1, TARDBP, ATP1B3, SUPT4H1, PAK1, DMTF1, NUP98, CCDC59, CIAPIN1, DPY30, HSP90AB1, CHD8, RABGGTA, PTPMT1, SMARCE1, HIPK1, TEFM, FIS1, CKAP2L, MRPL24, PEX11G, RHPN2, PRPF18, PDSS2, TTF1,
NONO, XRCC3, MCM2, KRTAP20-3, PIAS1, NSMCE4A, IMPDH2, MTREX, EED, WARS2, EHMT2, RILPL1, PFAS, SNAP47, CXXC1, ZC3H6, RCC1L, HPS4, METTL14, TOR4A, PIK3AP1, BLM, SERPINA4, COX7C, ZNF280A,
RANBP3, MRPL20, PITPNC1, PDCD4, TOPBP1, ZNF865, MRO, PRSS16, VWA7, RANBP1, APBB1IP, MEIS2, EGLN2, PDE12, ZBTB14, RTF2, TBX1, PPIE, CDH2, EMC3, RRP9, KAT5, REP15, GTPBP8, TIPIN,
TMEM35A, WDPCP, HSPA5, INTS5, RPS3A, METAP1D, TSG101, MTA2, GAR1, UTP18, BRF2, CANX, TXLNG, NGDN, COASY, DEDD, CACNA1B, KCTD2, TAF6L, RBFA, CHKA, SERPIND1, RRP36, MRPS22, POU2AF3,
EDAR, KAT6B, ZNHIT3, ASH2L, UGDH, TRAF3IP2, SYT10, P2RX6, PNO1, MRPS21, EFS, SGPP1, HIVEP2, ATPSCKMT, SMARCC1, SRP54, RAF1, NUMA1, UPK1A, LAMTOR2, MRPL36, IDH3B, URB2, PHAX, RPS9,
YY1AP1, SYNCRIP, SEC23A, EBNA1BP2, CALR, CIDEA, C19orf53, MRPS27, ATP1A1, ZNHIT6, RAB11FIP1, PRPF39, HNRNPH1, SMIM7, PRDX2, DDX5, MED8, SNX14, SCARF2, CDC45, XRN1, PIP4P1, PLGRKT, ART5, MYO1A,
NMNAT1, SPIN1, YME1L1, THOC6, MAX, HROB, MEN1, AFF4, AMBRA1, SNRNP40, CDC40, TIMM50, ZNF283, PYROXD1, MOV10, NOC3L, EMC1, ZCCHC9, PRPF6, COX5A, AHCYL1, STRAP, PRUNE1, POU2AF2, COPS8,
YDJC, EOGT, ZNF592, EZH2, SH2D1B, KHDC4, HNRNPM, NASP, QRICH1, METTL3, PRPF40A, WDR19, ASB9, NUP107, LINGO4, NRBP1, FBXL2, PCDHGA7, FST, LTN1, MLX, RNASEK, SP9, SLC3A2, PRF1,
HOXD11, FIP1L1, NELFA, SH3BP2, TMEM63C, USP37, PICALM, TEDC2, CEP120, PIGZ, SUSD3, MDGA2, POLE2, PBX2, GSE1, GPKOW, RRAGC, TPRKB, LIAS, SF3A1, H2BC21, ANAPC10, CPAMD8, CRADD, VTCN1,
MEAF6, HAUS3, TESK2, CENPI, PPP2R3C, SPOP, MED25, PAK5, AZIN1, MRM3, TEN1, CD164, MAP4K2, NELFCD, DPH2, DPH1, DCD, MED4, MAPK1, BOD1L1, TRNT1, MTIF2, VPS53, DLD, NCR3,
RFWD3, SAR1B, TRA2B, ZMYM3, SLX4, TICAM1, CTDNEP1, SLC44A4, KTN1, ITGA7, DPH5, ZNF106, NDUFA5, ZNF407, ZFC3H1, KHDRBS3, ATP11C, EML6, NFE2, MECR, POLR1D, MRPL39, SFXN1, SRCAP, EXOSC9,
SOD1, VPS45, TMEM214, EIF4G2, NUBP2, POLR3E, DICER1, EXOSC5, LAMTOR4, DHX16, GET1, BRCA1, PMVK, SLC25A32, TAF12, EMC2, SEC22C, CYB5B, AHCYL2, EIF3K, ZGLP1, SKP2, PWP1, NFATC3, PEX13,
ODR4, SORD, TBCC, GRIN2C, MAPK14, ETNK1, SMAD4, SCO2, CAPZB, MPHOSPH6, BTBD2, FBXW11, SMPD4, ZNF606, TNNI1, RFT1, ELF2, MED19, MFN2, POGK, SRP72, UBE2I, NR2F2, CAVIN1, SUV39H1,
ACTN4, LRP2, KBTBD4, TRPM4, RPF1, PI16, C9orf40, USP36, TMEM41B, HTATSF1, PGD, CHKB, PARP10, USP18, CDK6, KCMF1, TEAD3, IREB2, GNE, MYBL2, TAF1A, SELENOI, RHBDL3, CPQ, H1-2,
ARPC3, STX3, KEAP1, NSMCE1, BRF1, ARHGEF37, RMI2, PTPN11, ANKRD23, OSR2, HAPSTR1, RPAP3, NDUFAF5, GNL3L, GPC5, TOE1, CFDP1, KDSR, TANGO2, KCTD1, XXYLT1, AIF1L, ODAD3, NOL12, AARS2,
EIF4G1, DDX23, PI4KA, CDK5RAP2, PER2, SHMT1, PDSS1, RTRAF, GPI, RPL38, COMT, NCAPD3, CENPQ, VMO1, GDI2, SLC16A8, ANAPC7, SKA3, C6orf15, DEFB134, TAF13, BTAF1, ATG16L1, ELP1, TAF3,
SPTLC1, TMEM177, SEPSECS, MDC1, POLD1, PHF10, BARD1, RPRD2, SNIP1, SMG6, PITRM1, SLC4A4, ICMT, UQCRQ, TRIM11, GPR84, INPPL1, EPHX1, RNASEH2A, CIMIP4, TMEM14A, BIRC3, HPSE2, DRD1, SDHAF2,
ATXN10, TFIP11, TIMMDC1, SRFBP1, CDK8, HOXB9, C16orf86, TMEM183A, CATSPER1, MRPL35, NAIP, DHX38, RHOA, SLC25A34, NRBF2, ANKLE2, TUBB4A, POLE4, AAR2, COG4, WDR36, KLF16, UNC50, SPMIP2, MIPOL1,
PFKFB1, BMPR2, RRP7A, MCTP2, HPS6, FREM1, HGS, USP9X, KCNH3, RNASEH2B, EEF1G, ZNF74, ITGA6, TCIRG1, SNF8, HELZ2, ESRRG, TKT, FOXK1, SSBP3, HECTD1, MED24, UBAP2L, TAF11, SEPHS2,
ANKRD35, SHISA6, CDCA5, LMO2, RC3H1, LZTR1, ZNF16, ZBTB42, AMD1, ZFYVE16, ARPC2, CEP192, ZNF217, GLMN, SLC31A1, MAP1LC3A, GDF15, COG3, TSNAX, MIEF1, ATP6V1B2, REV3L, PXMP4, DDX28, ESRRA,
SIPA1, NRDE2, MS4A7, HACL2, CENPM, SMG5, RBM42, PALD1, P2RX3, AP2B1, A4GALT, TIMM22, FXN, A1CF, WDHD1, MOGS, RAB14, SMNDC1, NUBP1, TSLIG3B, CARD14, EP400, PCYT2, DNAJC24, NEMF,
PUM1, TAF1D, RIOK1, H2AZ1, ZNF691, PDCD11, MMP11, LDHAL6B, CHMP4A, CARTPT, TMEM106A, DPEP1, MBTPS1, DDX11, NPPA, COPS4, NBEAL2, RMI1, MOAP1, PRR12, EIF3H, ITGAM, HARS2, SLC38A5, MED14,
KDM5C, FDPS, PAPPA2, LIN28B, KAT2A, MAD2L1BP, HNF4G, VPS29, ELOVL1, SPINT2, MAD2L2, ATAD5, ORC4, AFAP1L1, SURF4, ARMC7, SEC61G, GPX4, F13A1, MYO1H, ESF1, KAT7, RBM10, GTF2A2, ZBTB17,
XPR1, BCL2L1, MFAP1, TACC3, CLTCL1, TPGS1, ELP3, MRPL33, PSTK, CDAN1, SMPDL3B, OGA, COMMD2, MRPS31, TRIML2, SKA2, SETBP1, ZNF541, SLMAP, GABARAPL1, C1QBP, MYO18A, AFG3L2, DNAJC2, EFHD1,
PFDN1, DMAC2, FBLN7, GLS2, PTP4A2, CNOT1, TRAPPC6A, IPMK, CRISPLD1, CREB3, ZNF41, ATG12, GRB2, SLC14A2, LSM10, PABIR1, AGPAT1, GPATCH4, NFATC2IP, FOSL1, CCDC9B, YJEFN3, LMF2, SSB, RCOR1,
TDP2, POLR3D, LAMTOR5, NXT1, TAF5, VKORC1L1, DZIP1L, SRSF6, DDHD1, FIGN, KIF3A, CMTM6, MIPEP, DNAJA1, CLIC6, TADA2A, GNAZ, CNOT11, FDFT1, PPRC1, PPTC7, PDCL, ARK2C, RBM19, AIFM3,
GANAB, ASPM, MIER3, SLC20A1, CNOT9, PNP, NDUFB8, PAG1, TAMM41, CUL9, TMPRSS11D, MNAT1, REM2, MTRF1L, FRMPD4, CEP85L, SLC5A3, HAPLN1, TRAIP, FDXR, CPT2, UVRAG, MRPL37, HNRNPR, CTTN,
PRDM5, ARID1A, SOBP, SLC44A3, ACTR5, USP14, SP2, ERCC4, CRLS1, FLCN, CRISPLD2, CWF19L1, ZNF248, TMEM216, ARL1, HOXC9, CNGA1, SH2B3, COL4A3, CLIP1, AFG2A, MKNK2, TBXAS1, CIZ1, KLK3,
DDX46, TAF8, GMIP, LXN, KRTAP24-1, PPP3CB, EXOC4, UBE2A, LONRF2, GLRX3, SPDL1, RNMT, UBXN6, GRSF1, HSD11B2, HHEX, MAPRE3, MTPAP, MRPL52, TAGLN2, ENY2, SMARCD1, IPO9, PATL1, ALG13,
WNT16, RBBP4, CNOT12, FAM114A1, GARRE1, ENKD1, STEAP3, TRIM28, RELA, MYL3, ERCC6L, USP48, NDOR1, SLA2, RBM39, FAM181A, PEX5, VWCE, E2F2, LPIN2, FLOT1, POP7, RREB1, MRPS5, KDM8,
CACTIN, NUP43, RNF126, PSMB5, NXPH2, RTN4R, SMARCAL1, MRPL21, PLCB3, NR2C2AP, SMG7, SLIRP-OT1, ITGAX, SUPT20H, TLK1, PSMC4, NAALADL1, CENPL, KIF14, CEP68, MTIF3, HJV, CCNE1, TXNRD1, KDR,
SHQ1, TOR3A, MAP3K1, REST, PALM3, TMA16, TENT5A, LPCAT3, ATP5PB, RBM48, FPGS, MMACHC, RAB10, ARGLU1, ZFPM2, KPNA2, BAG6, FLRT1, VPS18, FGF11, NMU, SLC15A3, CHD7, MED23, SP7,
RGS3, NRF1, VENTX, TFAP4, GFUS, OFD1, RNF19A, PPP1R10, KAT14, MMUT, INTS12, MTRES1, RASSF4, ACTL10, GNAI3, FBXO28, CISD2, PHF12, VPS35L, AP3D1, DYNC1H1, FATE1, WDR93, MNDA, SIN3A,
MCM6, GMNN, STOML1, NPAT, CKAP2, ARMH1, IFIH1, PPP6C, ZMIZ1, UPF3A, STIM2, SDF2, CTRL, GBP1, LENG8, WRNIP1, ABCA2, UPF3B, TNFRSF21, KCNJ14, VCPIP1, INPP5B, NUP210L, FUT2, NUP42,
CCDC47, DOT1L, DGAT1, SPANXN2, KNSTRN, TNPO1, CLEC2L, MYO9B, PPP1R7, PALB2, SGMS1, TMEM132A, SDHB, METTL5, LRIF1, DAXX, SPMAP2L, G6PD, NUDT13, PRPF3, KCND3, AP2M1, TTL, TMEM259, TTC21B,
NT5C1A, SCFD1, USP49, GRHPR, CXCR3, ZEB2, KCNQ2, ZMYM4, ABCA12, OSBPL3, ITGB1BP1, YBEY, MYBPC1, LRRK2, PEX10, IGFL3, FOXRED1, FH, PTAFR, CEP97, KCTD5, KCNA7, TRIP4, NOSIP, DIAPH1,
ATIC, PGBD2, LSS, SUCLA2, GBF1, DNTTIP1, PRICKLE4, LONRF1, TNFSF13B, POGZ, ZWILCH, MRPL47, TMEM165, PEX26, ADH1A, CD58, TTC14, NKTR, ZNF367, NDUFB3, YEATS2, AGBL3, NXPH3, TM7SF3, DVL1,
DENR, COG1, ABCG5, USP15, RPP40, PGM3, CHST10, PDHA2, RNF128, WBP4, PTBP1, HAUS8, ATAT1, RBM5, RSPH6A, MAP3K11, TSPAN33, SLC4A7, BNIP1, NDUFA10, PROSER1, LARP4, SNUPN, HSPB9, TRIM7,
TCOF1, NOLC1, CELF4, MTRR, WAS, ANKRD11, ORC5, NDUFA9, PSMG4, CYP1A1, ZBTB12, TRIM47, RND3, NOTCH3, PROB1, SMC6, SPAG17, RALGAPB, CWC22, DNASE2, CDK15, BMS1, KCTD3, C19orf67, VPS26A,
ARID2, PSD4, RPUSD4, NUDT2, SV2A, MTMR9, GPATCH1, TEDC1, TGM4, PPCS, MREG, KIAA0319L, ATRIP, CDC20B, ITGAE, KIAA1671, SMG8, LMNA, NPNT, DNAJC4, SLFN12, GNL1, DCUN1D4, AK8, KCNH4,
PROKR1, BAP1, PROX2, P2RY13, GPBP1, BRAT1, CNOT2, ARNT, POLA1, MAZ, MAN1C1, LRFN1, E4F1, BCAR1, LDLR, RBM45, SLC25A12, LGSN, MCCC2, LGALS4, NLRC4, FEN1, EPB41L5, RTEL1, SACK1E,
ARL5C, CPNE5, VBP1, CAMLG, ADAM29, RNASEH2C, KLRB1, HNRNPA1, MAGEA12, LIMA1, SMAD6, COMMD4, LRRC2, RBM26, PCDHB8, NUTM1, ZFP91, LRRC3C, EMCN

Cells: K-562 (Chronic Myeloid Leukemia Cell Line)
Setup: Timecourse, 4 Weeks
Phenotype: cell proliferation
